Gene list: Genes Up-Regulated In STHdhQ7/Q7 Vs STHdhQ111/Q111 Cells In Normal Conditions GSE38001
Species: Homo sapiens
Database: Enrichr library HDSigDB Human 2021
Study: GSE38001
Set type: gene signatures collected for Huntington's disease research
Resource: https://www.hdinhd.org/

Genes (1178):
NNMT LY75-CD302 GDI1 TTC39A HELZ2 HPGD SCARF2 ITPRIPL2 MOB3B NDUFS5 SYTL4 L3HYPDH PHYH NANOS1 NFKBIZ IKBKG PCTP TBX15 MYRF NF1 NOTCH4 ELMOD2 PRXL2C ENDOU PLEKHH2
IGFBP6 C1QTNF6 GASK1B FOS POPDC3 OAS3 WDR31 VWA5A BNC1 ARG2 ELF1 PKP3 GM2A IFITM3 ZNF24 MAP2K6 SOX9 FGF7 SNX13 SH2D3C CDKN2C CDC14B LY6E IFIT3 KRR1
SMARCA1 OASL MMP2 GPSM3 IMPACT LGALS9C PHF8 CFAP91 VWA1 ADCY7 TGFBI RIPK3 GBP2 TCFL5 SPAG5 DPP7 EDEM1 STAT6 EXOC3L4 CNTROB AFP TMEM86A CCNG2 WSB1 DNAJC15
ARSG FABP3 LTBR MKRN4P CRB3 CD302 TFR2 UBA6 MRPL48 PGAP2 RORA ELOVL7 ABI3BP MFAP5 MRC2 PRSS22 CRIP1 CD80 PTX3 NEURL1 SFMBT2 NYNRIN ZIC1 CAPS2 CMPK2
RASL12 PAWR MPG PLEKHA5 CBLB AGPS ENO2 TMEM154 DRAM1 FHIP2A PTGFR CDC42EP4 FGFBP1 SMURF2 PPBP CELF4 GBP1 NADK2 SLC38A4 CHFR LPCAT2 TUBA8 PHKA2 RAB11FIP2 SKAP2
GPR87 ETFBKMT ULBP3 CPA6 IL18 HPS1 STAT5A SCPEP1 TP53INP2 HOMER2 OSR1 PTGIS PDGFRA PRL ZNF182 HS3ST1 HOPX SMYD4 SETD4 SULF1 CDHR4 CCNQ HOXB4 IFITM2 MARCKSL1
CABLES1 SIGIRR CLN3 KLHL24 ANGPTL4 TTC3 HIF1A LMAN1 AXIN2 HOXB3 CXCL1 MANSC1 SEMA3B SEC23A NDNF TUBG2 FNDC3A CFH ZNF532 PLAC8 CSF3 WNT6 TRIM21 MEIS1 COL3A1
RNASET2 SLC16A4 TGFBR2 KRT7 SIAE RTL5 CCL15 SHANK3 PRIM2 POLDIP2 CDKN1B PTPRE GPRC5B TRPS1 CYP1B1 MEG3 TNK1 AICDA ZNF136 PPIC TRIM34 VASH2 MLKL ESRP2 PLCG1
IRF7 DZIP1 SHISA5 PLAC9 ISLR TMEM100 ANGPT4 SPCS3 RHBDF2 CYTH4 KIAA1614 RNF213 CAND2 THSD7A SPEG EFR3B TMEM268 GATA4 PROCR SEMA4F PKD2 WLS WNT2 RGCC SLC43A3
TMEM141 DTD1 TIMMDC1 PFKFB1 MST1R RSPO3 BACH1 STARD13 MAP1LC3B2 APOD TFPI GK5 ARHGEF28 RSPO2 TADA3 TCEA3 LRRC56 KLF5 SPARCL1 SLC25A53 TMEM37 VEZF1 HBP1 TINAGL1 MX1
DOCK11 H2BC7 ITPKB RTL3 DAPK1 XAF1 SERPINA3 SLC1A6 HOXA10 ST3GAL6 NDUFV3 AGTR2 CCNB2 IRX3 PLAC1 TNFRSF11A PAPPA VSTM5 RANGRF TMTC4 GPR153 MYOM2 BNIP3L RAB42 LOXL4
DPEP1 CACNA1B FKBP9 IL1RN DVL2 RIOK3 KCND1 LANCL1 RBPMS ADGRG6 SLC39A8 HOXB2 PDE5A MUSTN1 TMEM254 HSD17B11 PHYHIPL TFCP2L1 ENPP2 H2BC10 DERA CALCRL LPAR4 SOX13 FBXL13
SVEP1 ITM2B DLX5 EYA4 SLC35D2 GATA2 RSPO1 PLA1A FCGR3A NUDT5 PARP14 CRACD CCDC125 TLE2 APOL4 DLC1 TCF7L1 IKBKE GLOD4 PDE4D KDM7A MOCOS CLDN34 CCN3 REC114
TOMM20L EPS8L2 LGALS9 GABARAPL1 PIGS IGFBP3 NOL4L CFAP20DC ALDH3B1 N4BP2 VILL MEST SLC7A2 FAM241A GATA6 MEX3B EVC IFT20 COL5A3 KHNYN CCDC62 OSR2 OSMR NFATC4 PGPEP1
AFF3 RNF41 TVP23A PANK1 NLK NXNL2 LIMCH1 WNT5A MAPK8 VAX2 H3C14 ADAMTS16 IL33R SDC2 PRPF8 AP1G2 SCEL EMC9 CIDEB ST6GALNAC2 KCNA4 MANBA APOL6 PEAR1 TAP1
CRK PRKAG3 SLC12A1 ABHD14B DTX3L SELP MGAM STAT2 GDF5 ACP2 CPA2 APOL1 LGALS3 FAM114A1 CMPK1 DBIL5P GALNT1 S100A16 GUSB FILIP1L CMTM7 ABCA1 LMBR1 NTF4 SNHG11
ITGBL1 SYNGR4 DIRAS2 ZDHHC20 CD14 NPR3 GPR135 PAIP1 SIM2 DNMT3L GPC3 KRT80 B3GNT9 LPAR2 CALHM5 CCN5 CAT CDC14C CENPA LBP HOXD8 IQANK1 IL13RA2 MEX3C NABP1
TRNP1 DKK3 UBA7 LRCH2 OASL2P BIRC3 SEMA3E STARD6 PRICKLE1 RTKN NIBAN1 ZAN PRKCH ARID3A CARMIL1 ATP9A PARP10 C3 LOXL1 TTC9 TBC1D14 ASB4 AUH AFF4 PCDHB13
LPIN3 CA12 PDK1 ABCG1 CLDN10 ERRFI1 CD38 ARMCX2 GNA14 F8 TMEM18 HOXB9 THBD MAP3K5 DNMT3B FAM171B JAZF1 MGST1 SELENOM NENF MX2 RUNX1T1 IL34 ITSN1 DPT
ADAMTS5 HHAT FOXC1 CPED1 ICOSLG LRRC71 POLE4 HEBP1 MKRN1 ELMO1 GAS1 ZNF516 YPEL5 CD7 TAPBP ULBP2 SLC25A17 SYCP3 TNFRSF1B FABP4 PRR5L RSAD2 PDE9A ARG1 TRIM25
VPS53 KCNK6 KIF5B ABCA9 KCNIP3 SERPINB9 CENPK IFI44 BAALC KMT5B IGDCC4 IGF2BP1 CDO1 HOXA4 ERC2 GAS2 RPP25 H1-2 ULBP1 CTHRC1 BICC1 FBLN1 NXN SYT17 NRDC
COL6A3 HSPA2 SPO11 TSC22D2 ERAP1 GALNT13 OAT PTGR2 EBNA1BP2 MAN2A1 ADAM19 ABCC3 DAPP1 BTBD8 CXCL2 OGN HOXA3 COMMD7 ENPP1 CDK5R2 ALOX5AP GHR KDM5C KCNJ15 FLRT1
TANC2 GRB10 ARSK CAPN6 SUSD4 SLCO1A2 NUDT7 WNT10A CGAS FAM13C SACK1H AMPD3 TAFA5 NFE2L3 ADGRF5 TRIM14 DDX60 SLC22A4 PON3 GYPC REP15 AP4E1 SLCO2A1 EPCAM MCF2L
ZNF333 TTC21B HSPA14 FCGR3B ERC1 PDE7A NIPAL1 YPEL4 NAP1L3 INPP5K KDM5D SMIM20 ARHGAP28 TMEM26 FZD2 FZD1 TNFRSF1A LGALS9B IGLON5 RAB3IL1 ENHO MGAT4A SP140L GALNT12 SLC30A3
SCN2A PLEKHG1 SASH1 ARHGDIB FETUB ENPEP YDJC MECOM EBPL ITGB7 CAPRIN2 PLEKHG4 ZNF503 USP18 SERPINB3 UNC5C PHF7 CBFA2T3 SERPINA9 ARMCX3 GPX7 PIR BMF IRF9 PCDH9
TNFAIP2 TDRD12 FAT4 PHYHD1 MMP19 ADRA2A CH25H FAM131B MAP1LC3A SYNPO RTN4RL1 HOXA2 DNAAF9 ACAN ARHGEF3 ADGRG2 ARX SORBS1 NAPRT IFI27L2 GLCCI1 ERICH2 TCP11L2 SYT13 CREBL2
DCAF17 NRIP2 PPP1R3C CMTM8 SNAI2 ZNF281 SDR39U1 GMFG ATAD2B FAM110B RBM43 ADAM8 MYO1C RBP4 MRGPRF DOCK5 TCAF2 TCEAL1 ARHGEF15 H2BC5 FOXJ3 SRPX2 GABARAPL3 SYCE2 STAMBPL1
MUC1 GJA4 IFNAR1 SHC2 F3 H3C13 DBN1 NAALAD2 LRMDA TBC1D8B TMEM64 MAP4K2 FMR1 IFITM1 ZBP1 SELENOP TTC38 TMEM125 PAIP2B HOXA5 RPAP2 SIPA1 VCF1 C2CD2 ARHGAP20
FOXP1 MMRN2 NLRC5 CALCOCO1 DYNLL1 RIN2 GPNMB MYORG PLSCR3 PCDHB4 MAF HNF1B RNF207 PHETA2 NPEPL1 VEGFD IFIH1 RNF43 AEBP1 RFLNB PLEKHA4 FBXO24 H2BC8 CXCL11 TNFAIP6
DENND2B MOSPD2 H3C15 F2RL1 PROS1 YWHAE PRKCI CARD10 MREG DNAJB6 TLE4 ANAPC11 OSBPL9 GLUL CA9 IL6ST COL6A1 LY75 HOXA1 SLC8B1 ATP7A SGPP1 ULK2 PRKD1 PYHIN1
FOXA1 OGA SYK CPA4 DOP1B RPH3AL IVD ELFN1 CCL23 AKNAD1 TSPAN6 SPATA6L AGO4 ANTXR1 FRK RBM47 IRX2 NDRG1 IRF1 SLC75A1 LRRC17 PRSS35 EVI2A TOX ZC3HAV1
CLEC14A TMEM80 TNFRSF11B FKBP14 CAVIN2 PLEKHA1 RNASE4 WIPI1 DDIT4L TCF24 TSHZ3 SLC17A7 C1R UBFD1 HRCT1 NR4A2 PNMA8B SLC1A3 ABCA5 RBM4 PWWP2A ARHGAP29 HSF4 BGN RBMX
SPINK2 NMNAT3 PTGES STAP2 DDR2 FBXO32 SLC45A3 PLPPR3 WDR17 MMP15 CDH17 DHTKD1 RNF144A CRYBG3 TMEM278 TUBA4A CNPY4 GLIPR1 H2BC4 C2CD4C TYSND1 TRAFD1 KANK3 MGST2 GFPT1
GGNBP2 TMEM97 CARNMT1 SCN3A HIC1 GNAQ ADRB2 MNDA MIER3 TGFBR3 EDA SFRP2 FBLN2 ITIH2 RSRP1 EMB TCAF2C TMTC1 HLA-DMB RAD51C IFI35 CXCL3 C1S IL36R RCOR3
SHISA2 VASH1 GALT TLCD3A CHD3 PCDHB11 LIN54 STYXL2 ARNT CGNL1 ALDH1B1 MR1 TMEM140 TNFAIP1 TRPM6 TUBG1 ZPBP2 RNF128 CHMP1B RELL2 LHX6 PCDHB16 PHF11 CCL5 TRAF6
NID2 EPHB2 PCDHB12 EFNA2 SP100 DLX6-AS1 ZFP28 SBSN SLC17A6 COPZ2 RGS4 LGALS3BP PHEX COL6A2 KCTD5 APOL2 APOF RHOF VKORC1 GNAO1 CASP12 STAT3 TGFB3 GML TLR4
S1PR3 OTULINL GADD45G ALDH2 COG1 AMOT MYO5C TMEM106A NFKB2 TM9SF1 PDLIM4 AVL9 GP1BB OAZ3 DUSP1 SNED1 SESN3 LIPA DENND6A HEPH GPC4 LAMC3 SCAI IFIT1 WDR81
GLIS3 ZNF652 ACP3 KCNK5 RBM4B DCN CCDC69 MAMDC2 ERBIN TXNDC15 LAMA4 RANBP9 ADM XDH RGS9BP ADH7 CAST RTP4 RAPGEFL1 ZRANB1 ACTG2 EBF3 TCEANC BEND4 ENTPD3
ZBTB42 MAP3K7CL TLE6 GBP7 BAIAP2L1 TNFSF11 FGF18 SIX5 CREBRF CLDN15 BDH2 TANK KNG1 TMEM71 EEPD1 SLC41A3 NR1D2 TTYH3 ANPEP MYG1 DHX58 MTMR9 MAPRE1 CTSB WNT16
IL15 GSTO2 PRKCZ SOX7 SOX5 LRIG3 SYTL1 TMEM35B SP140 LYPLAL1 ZNF618 MTM1 SLC35F2 UBE3A GRAMD2B ROCK1 ADD3 CD248 STX3 PAQR8 IRAK3 TDRD7 SERPINB4 YPEL1 RANBP3L
SERPINB1 PTPDC1 PIEZO2 STXBP2 EOGT TBC1D16 TRAF1 CNNM1 CDON NT5DC2 FAM3C BECN1 SLC1A1 PIP4K2A PLPP1 CXCL10 IRGM ARL15 USP41P NFATC2 MEDAG TTC12 LOX D2HGDH RPS6
SPIN1 COL23A1 EBF1 MTPN ANO1 IL13RA1 EIF4H TCF12 TEX26 CPM TMF1 NMI TLE1 IFIT1B SEC23IP DSP GSDMA RNASEL STAT1 GBP4 PITPNA EPAS1 MAP1LC3B ZNF521 PGBD5
CRABP2 PXYLP1 ANG GNG4 PAOX SSH3 ACER3 CACNA1G ZNF25 OSBPL10 PCED1A P2RX6 MME ISG20 SLC9B2 PPM1K ZNF518B OAS1 PIBF1 FZD7 FBN2 MYO1B RAB8A COL5A2 FBLN7
PAX9 PSMB9 ACKR3 SH3KBP1 PIGP ANGEL1 MICALL2 PLIN4 SLC35A5 IFI27L1 TEP1 PCDHB8 CTSH PLEKHB2 SLC46A1 N4BP2L1 CDC7 RASSF2 FES H2BC21 CLEC2D COL1A2 MIR22HG ERMARD GBP3
OMD GLT8D1 PSME2 ATF7IP2 SHTN1 WNT10B TMEM106B C1QTNF1 TNFRSF19 H2BC6 PARP12 TMEM39A C4BPA IFI27 PSTPIP1 TMEM98 CDKN1C BCL2L13 PNPT1 MEG8 PKN3 PRTG MOGAT2 HDC SCARF1
C1QTNF12 TSPAN32 PYGL ISG15 ACYP2 PHACTR2 TMEM150A IL15RA SEMA3G CYP4V2 ABCA8 ATP6V1E1 PARP9 ARSA SH2D1B CHST14 MXD4 TANC1 VAMP8 FBXL21P SAMD9L PYGO1 VMA12 RAB3D FSTL3
FMN1 P4HA2 ZBTB4 BTN1A1 MOSPD3 QSOX1 ASPN DDB2 SLC25A14 GGA2 DCLK1 PSD APLP1 APC2 MORN5 EMILIN1 ALDH3B2 DAAM2 AOC3 QTMAN CTPS2 VNN1 BCL3 PLEC APOL3
ADAMTS4 HERC6 SLC20A1
